Organism: Homo sapiens
Source: Harmonizome dataset LINCS L1000 CMAP Signatures of Differentially Expressed Genes for Small Molecules
Set type: small molecule perturbation
Association: gene-small molecule associations by differential expression of gene following small molecule perturbation
Measurement: gene expression by L1000 assay

Increased expression (198):
MYO6, PTPRK, HOOK2, TNFSF10, GYG2, RARRES1, FXR1, CBLB, KDM3A, SLC2A10, XIST, FOXO4, CCDC28A, OBSL1, GOLGA8A, IGBP1, BAG3, MAGED2, DECR1, EHF, ATRX, SORL1, MXI1, KLHL24, RAB13,
ERBB2, BEX1, STXBP2, LUC7L3, UCP2, PIK3IP1, BACE2, UFC1, HSPA8, UGDH, PIN4, CRYAB, CITED2, GULP1, SEMA3C, CP, SOX4, AZU1, GRAMD2B, CLCA1, ALCAM, TOX, MYB, TXNIP, TSC22D3,
C1orf115, ANXA4, AMACR, NXF3, PILRB, ZMYND8, 1060P11.3, SLC25A14, PDZK1IP1, ANO10, TPD52L1, COLEC12, FAM117A, SC5D, PNRC1, GSDMB, UGT2B15, CMAHP, GPRC5B, ATP9A, MAOA, TCN1, CCNG1, FGFR2, WFDC2,
HSPH1, ELANE, SLC3A1, LXN, CEACAM6, SH3BGRL, IFI27, BEX3, LETMD1, LYZ, ENPP1, POFUT2, POLR1D, MAGEA12, TSPAN13, ACSF2, SULT1A1, NEAT1, RNF130, H2AC6, CDK5RAP3, SLPI, GPX3, CCNB2, RBL2,
BPTF, SPON2, CEBPA, ERBB3, ST13, H2BC5, TOX3, HSPA1A, HECA, PTTG1IP, YPEL5, CELF2, MDK, FAM13A, IL7R, NARF, SCPEP1, RB1CC1, DLK1, NPTX2, GABARAPL1, MUC4, SESN1, TPP1, JMJD6,
CRISP3, KDELR1, OGDHL, WSB1, ASS1, BECN1, FCGBP, STXBP1, ST6GAL1, CDH17, RABGAP1L, BTN3A2, DEFB1, DAPK1, BRD8, H2BC8, GLRX, PDIA5, CTSA, SERPINH1, N4BP2L2, TTC3, HLA-E, AFF1, FZD2,
RASGRP1, GLUL, PROM1, CDK19, WDTC1, ARMCX1, GADD45B, SELENBP1, CCNG2, HBP1, CTSG, ABHD4, IRS2, BID, MS4A3, MUC5B, SYNE2, MKRN1, LCN2, DDX42, TRIM2, ARID4B, FTH1, ERBB4, ADD3,
SPR, RAB17, BASP1, ZMYM2, HSPB1, LBH, CDC42BPA, AKAP9, QPRT, WIPI1, P4HA1, MVP, TMC5, STAR, ZKSCAN1, NNT, PBXIP1, VWA5A, HSD17B11, BAZ2B, IDO1, NPC2, ST6GALNAC2

Decreased expression (182):
ADGRE5, ADK, ADO, AK4, ARF6, ARPP19, ATAD2, BOP1, BYSL, C1QBP, CCDC85B, CCDC86, CCN1, CCND2, CCNE2, CCNF, CD200, CDC25A, CDC42, CDC6, CDC7, CDCA4, CDK1, CENPU, CKLF,
CPE, CREB1, CTNNAL1, CTPS1, CXCL13, CXCL14, DCTPP1, DDX10, DDX11, DDX21, DTL, DUSP5, DUSP6, DUSP7, ECM2, EDNRA, EGR1, EGR2, EIF1AX, EIF4E, EIF4EBP1, EIF5A, ELOVL6, EMG1, EMP1,
ENDOD1, EREG, EXOSC4, EZH2, F12, FABP4, FABP5, FAM216A, FAS, FEN1, FJX1, FOSL1, FRZB, GATA2, GATM, GINS1, GINS2, GLRX2, GRWD1, H2AX, HBB, HK2, HNRNPAB, HOPX, ID1,
ID3, IER3, IFI44L, IFIT5, IFRD2, IGF1, IPO5, KCNE4, KLF4, KRT6B, LMNA, LOXL1, MAK16, MCAM, MCM10, MCM2, MCM3, MCM4, MCM6, MELK, MPZL2, MRTO4, MSH6, MTHFD2, MYC,
MYLK, NDUFAF4, NIBAN1, NME1, NOC3L, NOLC1, NOP16, NOP56, NXT1, ODC1, OGN, P2RX5, PAICS, PAK1IP1, PCNA, PHLDA1, PHLDA2, PLAT, PLN, PNO1, PNP, POLE2, POLR1G, PPARG, PPAT,
PPIF, PPP1R3C, PPRC1, PRIM1, PTGIS, PTGS2, PUM3, PUS7, RAB20, RAD51, RANBP1, RFC2, RFC3, RGS5, RPP40, RPS11, RRM2, RRP12, RRS1, SACS, SCGB2A2, SEH1L, SERPINB5, SERPINE2, SFN,
SLC5A6, SLK, SMYD2, SNRPD1, SORD, SOWAHC, SPARCL1, SPINK5, SRM, SRSF6, TACSTD2, TCF4, TFAM, TFRC, TIMM8B, TIPARP, TIPIN, TLCD3A, TM4SF1, TMEM109, TMEM158, TNFRSF21, TOP2A, TRAPPC4, TSPAN4,
TYMS, UBE2C, UPP1, VWF, WDR43, WEE1, ZWINT

Set: BRD-A19500257_geldanamycin_HT29_24_h_1.11_um
